Organism: Homo sapiens
Source: CM4AI KOLF21J CRISPRi Gene Perturbation Atlas, Harmonizome

Up-regulated genes (275):
CDH17 GPR75 LMNTD1 SLC37A2 CHAC1 ARL6IP1 SMARCAD1 RSPO3 SIM1 DNAH12 IZUMO1 ERFE CCN6 TACSTD2 CFAP54 CHAF1A ACKR2 FOXE3 CHI3L2 AVPI1 SPMIP10 BAIAP3 NT5C1A SYS1 HSD11B1
FCRL5 TLR6 GOLGA8M ITGA8 GPRC5D CSNK2A2IP MT1M OVOL3 TUFM TUBE1 ABCG4 SIDT1 NPIPA8 TMPRSS6 DDX43 LRRC4C PTH TPRX1 LRRC74A S100P OR10A2 ACE2 MUCL1 CLEC18C HHLA2
MYMK OR1B1 DEPDC4 NR4A2 SHC2 ELOVL3 GOLGA8N VPREB3 NTN5 DNASE1L2 CCL5 NCF1 SRSF10 NOS2 PTPRQ CD6 NAPSA IRAG2 PCDHA13 INSYN1 OR2I1 IQGAP3 RPL22L1 FCMR TEX55
TRPM2 MOS TEKT1 NLRP9 MYBPHL MLLT3 COPZ2 ZNF705D DRD3 TYSND1 ZKSCAN4 NRROS TOMM20L SPINK14 HAMP SERPIND1 ATRN CWC22 TREML2 KCNK3 ADAM2 ANGEL2 P4HA3 ADGRG3 B9D1
GPR146 ANKRD44 PRMT1 SPIRE2 TRAF3IP3 UBA7 EMD CEP128 RXFP1 H4C1 TDRD6 H2AC1 PON1 C11orf16 YY2 MOBP EOMES TXNDC8 CERKL ADPRHL1 NGB SMIM32 TNFSF13 SFTA2 SLC26A1
PCDHGA9 CNTFR LGALS4 SNX20 CLEC4D STEAP4 GAD1 NPIPB9 AUTS2 MESP1 KRTAP5-7 PGM5 NCKIPSD RGCC SLC25A34 TECPR1 DEFB134 NCAN DDX10 H2AC6 RASSF6 LOC122539214 TRPS1 SMIM22 PRM1
PIBF1 NPAS4 CYBC1 SDR9C7 EQTN ZBTB22 OPRM1 TCAP ACAN PIDD1 RUBCNL RIN3 NTSR1 MSMP C5AR2 HRCT1 MYOT RSU1 SMIM38 ALOXE3 PEAR1 FAM240A DEFB108B C18orf63 MAB21L2
MEIS1 SIGLEC15 CCDC73 MAPK8IP1 GAP43 STBD1 SLC38A8 GJB5 ASB10 ZPBP TLE7 DYDC1 TRIM72 SPDEF CD177 AFMID TTLL8 SCOC MEIOSIN SPMIP1 RAB44 CATSPER3 TAFA3 UCN OR7C1
CRYGN KRT20 RDH8 CXADR HUS1B NMUR1 AQP9 OR2L2 FSTL1 LCN15 ADAT3 PPP1R27 CDCP2 IGF2 GADL1 ELAVL4 DRAM1 CALCA SLC6A1 CEP57 TNN AMER2 OPTC CCDC198 RXYLT1
KRTAP5-11 KLK14 NXPE1 CPB2 ACTR3C ENTHD1 OVCH1 PRSS55 ZNF98 GRHL3 UGT2B4 ZNF587 CARD16 SLC2A2 MUC5B HES2 BTLA ZC3H4 VSTM1 DIAPH3 PLCZ1 GYPB APOF MAP3K19 GDF9
DAPP1 BCL2L15 GREP1 IL9R ATXN7L2 NT5C1B SPACA3 MUSK SLC22A10 H2BC3 VWC2L NPAP1 DAND5 LOC124900192 FABP12 TFEB TBC1D5 DRD4 PGR COL20A1 TAS1R1 LHX6 ABCA13 TMEM31 PCDHA5

Silenced gene: SMIM14
